# metoprolol-6106

Organism: Homo sapiens
Source: Harmonizome dataset CMAP Signatures of Differentially Expressed Genes for Small Molecules
Set type: small molecule perturbation
Association: gene-small molecule associations by differential expression of gene following small molecule perturbation
Measurement: gene expression by microarray

Increased expression (99):
ACOT11 ADGB AGFG2 AIRE ALDH7A1 AMELY ATAT1 ATP11A BTBD8 C19orf73 CASP10 CD244 CD300C CDH19 CMKLR2 CRHR2 CXCR2 CXCR4 CYP4F11 DHX34 DMRT1 DNAJB5 EFNB3 EML2 ESM1
EXOC6B FBLN1 FCGBP FCGR2B FEZ2 FLJ11292 GBP1 GBP2 GNG7 GSTT4 H2BC13 HOXA1 HOXA10 HTR2C IGHA1 IGHM LCOR LMX1B LPAR3 LRP12 LTB4R MBD2 MC5R MCTP2 MED25
MPP2 MRPS18C MSC MYF5 MYOZ1 NDN NFX1 NPHS2 OLFML2B OR2B6 PARD6A PCDH9 PEX16 PGK2 PIWIL2 PLA2G1B PLA2G2A POU3F4 PRAMEF11 PROX1 PRUNE2 PTPN1 RAB3B RASSF2 RGS12
RHAG RXRB SEC14L5 SFTPB SH2D3A SIM2 SIPA1 SKAP1 SLA SLC11A1 SLC28A1 SLC5A2 TAS2R1 TBC1D19 TBL2 TBR1 TFEC TMPRSS15 TMPRSS6 TRIM68 UBA6 UBE3A ZNF783 ZSWIM1

Decreased expression (98):
- KIF13A (kinesin family member 13A)
- WDCP (WD repeat and coiled coil containing)
- HOXC8 (homeobox C8)
- ODAD2 (outer dynein arm docking complex subunit 2)
- CORO7 (coronin 7)
- PRKCE (protein kinase C epsilon)
- ARHGEF1 (Rho guanine nucleotide exchange factor 1)
- LRRC37A3 (leucine rich repeat containing 37 member A3)
- SAYSD1 (SAYSVFN motif domain containing 1)
- ABL2 (ABL proto-oncogene 2, non-receptor tyrosine kinase)
- KCNAB3 (potassium voltage-gated channel subfamily A regulatory beta subunit 3)
- DNMT3A (DNA methyltransferase 3 alpha)
- ZNF711 (ZFX family zinc finger ZNF711)
- RNF126P1 (ring finger protein 126 pseudogene 1)
- LINC03124 (long independently transcribed non-coding RNA 3124)
- AGMAT (agmatinase (putative))
- TRIM36 (tripartite motif containing 36)
- RAB33A (RAB33A, member RAS oncogene family)
- LPXN (leupaxin)
- EXD3 (exonuclease 3'-5' domain containing 3)
- LOC390998
- RUSC2 (RUN and SH3 domain containing 2)
- BANK1 (B cell scaffold protein with ankyrin repeats 1)
- C22orf46P (chromosome 22 open reading frame 46, pseudogene)
- IMPG2 (interphotoreceptor matrix proteoglycan 2)
- CDADC1 (cytidine and dCMP deaminase domain containing 1)
- RSPH14 (radial spoke head 14 homolog)
- GAMT (guanidinoacetate N-methyltransferase)
- SYNE3 (spectrin repeat containing nuclear envelope family member 3)
- BGLAP (bone gamma-carboxyglutamate protein)
- UNC119 (unc-119 lipid binding chaperone)
- KCNQ3 (potassium voltage-gated channel subfamily Q member 3)
- SLC26A4 (solute carrier family 26 member 4)
- GSTCD (glutathione S-transferase C-terminal domain containing)
- HAO2 (hydroxyacid oxidase 2)
- HERC5 (HECT and RLD domain containing E3 ubiquitin protein ligase 5)
- PDGFD (platelet derived growth factor D)
- ALPK1 (alpha kinase 1)
- TFAP4 (transcription factor AP-4)
- RAPSN (receptor associated protein of the synapse)
- SLC34A2 (solute carrier family 34 member 2)
- DGCR11 (DiGeorge syndrome critical region gene 11)
- NT5DC3 (5'-nucleotidase domain containing 3)
- LY6G6C (lymphocyte antigen 6 family member G6C)
- RAB40AL (RAB40A like)
- GABRB2 (gamma-aminobutyric acid type A receptor subunit beta2)
- SERPINA5 (serpin family A member 5)
- NR1H4 (nuclear receptor subfamily 1 group H member 4)
- POPDC3 (popeye domain cAMP effector 3)
- MMP15 (matrix metallopeptidase 15)
- H3C11 (H3 clustered histone 11)
- IDI2-AS1 (IDI2 antisense RNA 1)
- TSC22D4 (TSC22 domain family member 4)
- TMEM158 (transmembrane protein 158)
- SNX29 (sorting nexin 29)
- ARHGEF17 (Rho guanine nucleotide exchange factor 17)
- KCTD7 (potassium channel tetramerization domain containing 7)
- STEAP1 (STEAP family member 1)
- CCDC85C (coiled-coil domain containing 85C)
- IRF2BP1 (interferon regulatory factor 2 binding protein 1)
- ACADS (acyl-CoA dehydrogenase short chain)
- NT5M (5',3'-nucleotidase, mitochondrial)
- NELL2 (neural EGFL like 2)
- GLRA1 (glycine receptor alpha 1)
- RAD54L2 (RAD54 like 2)
- PPARG (peroxisome proliferator activated receptor gamma)
- RASSF8 (Ras association domain family member 8)
- PHOX2A (paired like homeobox 2A)
- INPP5J (inositol polyphosphate-5-phosphatase J)
- SSX1 (SSX family member 1)
- GIMAP6 (GTPase, IMAP family member 6)
- ADGRE5 (adhesion G protein-coupled receptor E5)
- AMPH (amphiphysin)
- IRF7 (interferon regulatory factor 7)
- RETN (resistin)
- CHKB (choline kinase beta)
- TRAPPC14 (trafficking protein particle complex subunit 14)
- FRMPD1 (FERM and PDZ domain containing 1)
- RNF208 (ring finger protein 208)
- GABRR2 (gamma-aminobutyric acid type A receptor subunit rho2)
- F5 (coagulation factor V)
- CUL9 (cullin 9)
- HOXD11 (homeobox D11)
- POMT2 (protein O-mannosyltransferase 2)
- ZNF446 (zinc finger protein 446)
- WDR25 (WD repeat domain 25)
- COX6A2 (cytochrome c oxidase subunit 6A2)
- KPNA5 (karyopherin subunit alpha 5)
- HOXB2 (homeobox B2)
- RELB (RELB proto-oncogene, NF-kB subunit)
- ZNF286A (zinc finger protein 286A)
- LZTS3 (leucine zipper tumor suppressor family member 3)
- PCDH12 (protocadherin 12)
- PTPRCAP (protein tyrosine phosphatase receptor type C associated protein)
- GAS2 (growth arrest specific 2)
- LIG4 (DNA ligase 4)
- H4C5 (H4 clustered histone 5)
- THAP9 (THAP domain containing 9)
